# NVP-BHG712_J82

Organism: Homo sapiens
Source: Harmonizome dataset Tahoe Therapeutics Tahoe 100M Perturbation Atlas
Set type: drug perturbation
Association: gene-drug perturbation associations by differential expression of gene following drug perturbation
Measurement: gene expression by RNA-seq

NVP-BHG712 perturbation in J82 cell line (Tahoe Therapeutics)

Increased expression (100):
IGFBP3, FN1, PLOD2, SERPINE1, HSP90AA1, NALF1, NDRG1, MT2A, EXT1, GBE1, LDHA, MYH9, AKAP12, TRIO, LOC112694756, HSP90AB1, FLNA, PHACTR1, INTS6, ENO1, POTEF, ACTG1, NAV2, ASPH, ABL2,
ANXA2, SLIT2, PODXL, CD44, ACTN1, ASAP1, ZSWIM6, TLE4, COL5A1, HLA-C, FLNB, PALM2AKAP2, MSN, DTNA, LPP, TPM3, EGFR, EEF2, VCL, GALNT18, SIPA1L3, HNRNPA2B1, PLEC, RNF213, HIVEP2,
NEDD4L, SPOCK1, SRRM2, ERBIN, VEGFA, LAMC1, ABCA1, AGAP1, EIF4G1, MCL1, VIM, NAV1, RUNX1, PKM, KRT7, PPP1R15A, LIMCH1, ERRFI1, STC2, ZNF841, DCBLD2, KTN1, NCOR2, RAD51B, PDLIM5,
ATXN1, RPS3, RPS17, RPS6, ZNF432, SDK1, AP2M1, SEMA5A, SMURF2, ITGA3, EIF4G2, TEAD1, SET, ETS1, CCND1, MAP4K4, PRRC2A, PLSCR1, THSD4, RACK1, SAMD4A, PICALM, SEPTIN9, ABI3BP, CALD1

Decreased expression (100):
HLA-B, HSPA5, UGCG, GAPDH, NAMPT, HSP90B1, ATP13A3, B4GALT5, MT1X, GOLGA4, FTL, PTMA, ARFGEF2, ARF4, TXNRD1, RLF, TPT1, COPB1, USP3, ZNF292, MARCHF6, RAD21, CSE1L, TPD52, TOP2A,
MAP4K5, HIF1A, ZFR, STAU1, SUCO, NPEPPS, POSTN, UFM1, GOLT1B, ZMYM2, ELL2, PIK3C2A, SLC25A36, ARL6IP1, ANKRD10, HMGB1, DEK, SOD2, S100A10, SRP54, NOP58, SPAG9, NUP153, RBM39, KHDRBS1,
TMEM41B, DNAJC1, KDM3A, NUP58, NIPBL, DENND4C, SEC31A, FAR1, TGFB2, MAP3K2, TFG, IER3, SETD5, TNPO1, CTSD, RHEB, SF3B2, RICTOR, ITCH, LCORL, PDS5B, H1-0, TAF1D, DRAM1, KPNB1,
SEPTIN7, SULF1, SCFD2, COG5, RAB6A, SCAF11, PJA2, QKI, TAX1BP1, PPME1, CAPZA1, WAC, BASP1, HMGB2, PSIP1, KMT2E, PTBP3, MKLN1, TBL1XR1, SNX4, CNOT2, PHLDB2, WTAP, CALM2, MPZL1
